BRD-K69840642_HDAC6 inhibitor ISOX_A549_24.0_h_10.0_um
Homo sapiens, Harmonizome dataset LINCS L1000 CMAP Signatures of Differentially Expressed Genes for Small Molecules

Set type: small molecule perturbation
Association: gene-small molecule associations by differential expression of gene following small molecule perturbation
Measurement: gene expression by L1000 assay

Increased expression (45):
1060P11.3 ADGRA2 AZGP1 CD74 CITED2 CLIC4 COL1A1 CRABP2 EZR FAM117A FGF9 FOXO4 H1-2 HLA-E HMG20B HMOX1 IGFBP5 KLF2 MAGEA6 NCAM1 NDRG1 NEB NHERF1 NID2 NQO2
OAT OGA OSR2 PBXIP1 PEG10 PEG3 PLA2G15 PRKACA PSMD2 PTGER4 RHOB ROGDI SCGB2A2 SNN SPINK2 STAR TCTA TNFSF10 TUBB2A VAT1

Decreased expression (59):
SGCB, TLCD3A, CCND1, LXN, TM4SF1, ATP2A2, SPR, SERPINA1, CCNA2, AURKA, PLS1, TSPAN8, SLC25A15, ANXA1, ZWINT, FGB, GNG11, AGR2, PTGS2, RPS27L, MAD2L1, MCM3, HSPH1, PBK, RARRES1,
CRYZ, SUV39H1, HSPA8, HOPX, SORBS3, SPRY2, TFRC, TEX10, TFPI, GJA1, TP53, UBE2C, GPX2, PAICS, GGH, TOP2A, CDK1, ZNHIT3, BAG2, PCLAF, BASP1, HDGFL3, CXCL8, TFPI2, DLGAP5,
DARS1, CKS2, IFRD2, KIF14, CHAC1, PON2, PLBD1, ITGAE, PGD
